CRCGN015_HEPG2_48H:C18
Homo sapiens, Harmonizome dataset Carcinogenome Chemical Perturbation Carcinogenicity Signatures

1-nitronaphthalene 11.22 um perturbation at 48 h in HEPG2 (Carcinogenome)

Set type: small molecule perturbation
Association: gene-small molecule perturbation associations by differential expression of gene following small molecule perturbation
Measurement: gene expression by L1000 assay

Increased expression (14):
ABCC5 SCRN1 GAPDH RPL8 RPS19 PABPC3 RPL12 RPS11 PABPC1 COQ8A ZFP36 RPL18 RPL4 COMMD1

Decreased expression (7):
- BIRC2 (baculoviral IAP repeat containing 2)
- PSMD10 (proteasome 26S subunit, non-ATPase 10)
- PDLIM1 (PDZ and LIM domain 1)
- CXADR (CXADR cell adhesion molecule)
- EZH2 (enhancer of zeste 2 polycomb repressive complex 2 subunit)
- MT1X (metallothionein 1X)
- BIRC3 (baculoviral IAP repeat containing 3)
